CPC006 HCC515 6H-nsc 95397-10.0
Homo sapiens, Enrichr library LINCS L1000 Chem Pert

Set type: genes differentially expressed after treatment with a drug or compound
Resource: https://clue.io/

Up-regulated or higher (23):
AMDHD2 APOC4 ARHGAP28 ASB4 BRCA2 C5 CCR9 CD86 CDC40 DDR2 EMILIN1 HEMK1 HNRNPH2 IQSEC3 JPT2 NUP214 PAPPA2 PDIA5 PTK2B RTN3 SYK TEAD4 ZNF10

Down-regulated or lower (15):
ACOX1, ASF1A, BCAR3, BTF3P11, CALY, CDKN2D, CIB2, COCH, COPS8, CST6, CTDP1, DPY19L2P2, GFAP, IGFBP1, PTPRJ
